Organism: Homo sapiens
Source: Harmonizome dataset LINCS L1000 CMAP CRISPR Knockout Consensus Signatures
Set type: gene perturbation
Association: gene-gene associations by differential expression of gene A following perturbation of gene B
Measurement: gene expression by L1000 assay

Increased expression (250):
SERINC5, XIC, KRT13, SYT1, CEACAM6, TFAP2C, ADGRG6, KYNU, S100P, LEF1, COL14A1, HMGCS1, PHIP, CEACAM5, TACSTD2, SMC1A, CSTA, NELL2, FGG, MX1, C7, LAMP3, SPRR3, CXCL12, MATN2,
CYP4B1, PELI1, CXADR, TFPI2, DAAM1, MYH11, MGP, FGF13, QPCT, CRYBG1, RTCA, L1CAM, GPX2, DCLK1, ALCAM, RAB25, NEFH, TYRP1, PAPSS2, SRPX, DDX42, RPS26, ROBO1, RET, SCEL,
SPRR1B, RGS5, SLC39A8, AREG, CDH1, SH3YL1, CDKN1A, KDM6A, CHGB, NEBL, SEMA3C, PON3, KAT6B, EHD3, S100A8, NDNF, ESRP1, TCTA, SOX4, GPRC5A, ARHGEF3, AUTS2, KRT15, ZNF638, PABPC3,
TCF7, FN1, ZNF185, ITPRID2, DES, ZNF430, BEX1, APOLD1, SMARCC1, TUBB2B, IQGAP1, SORL1, CD93, NVL, GNAS, DEPTOR, SLC12A2, AQP3, INA, MTF2, ARNT2, SERINC1, EPCAM, TENT5A, HEATR1,
SVIL, EGFL6, XRCC5, CXCL5, RIPK4, HSPA1A, ALDH5A1, TMEM255A, TGFA, TGFBR3, RHCG, ZNF721, FEZ1, AFF1, ECPAS, SLC18A1, EIF6, LY6D, POU4F1, TP63, BMP7, PRPH, EMP2, WDTC1, KRT6A,
SSBP2, SMARCE1, LCK, SEC62, LRRFIP1, ZFP36L2, ATF3, SPINK5, CTBP2, FCN3, ADAMTS1, PDLIM1, IRS2, RAP1GAP2, MSMB, RFX5, PTK6, ARIH1, PBX3, COBLL1, BAZ2B, EIF2S3, OGA, NCOA3, MARF1,
YME1L1, CASP2, SLPI, BACH2, BAG3, DDX21, MAP3K9, SDC1, MYO1D, SELE, ALOX15B, DLK1, SYNE2, GNA14, TFF1, LPIN1, TTC3, NT5E, PRKCH, COQ8A, HSPD1, INSR, NUDT9, ATP1B3, SFRP1,
PPP3CA, C1orf56, CLCA2, NR4A2, IDH1, UPF3B, TGM2, TNS1, PLCB4, PERP, DUSP4, HEBP2, FGFBP1, SARAF, SFTPC, FLRT3, RBMS1, NAGK, RBM5, LMO3, SPRR1A, ACKR1, GPR143, KLK11, PCP4,
OSBPL9, ZNF84, NPTX2, MTR, F9, NAP1L2, MAGEA4, MPZL2, RREB1, LOC105375355, RASA4, SCUBE2, TNFRSF21, ST13, CLDN1, APOD, CES1, FXYD3, SELP, HBB, PSAP, IVL, MPDZ, SLC38A2, WDR26,
MAGEA12, FABP4, AQP1, UBA1, SERTAD2, TM9SF3, ZBED2, ATG3, CTTN, CSRP2, PRRC2C, RBM26, DPYSL3, OFD1, SYNPO, TRIM29, SLCO3A1, ALDH1A2, MKNK2, ETS2, ELF5, ACP3, NBPF10, CD99, AZIN1

Decreased expression (250):
TIMM22, RNF167, NNMT, CHP1, POSTN, RPS4Y1, LOX, GPX1, CA12, TNNT1, C1QTNF3, CCND1, METRN, CDKN2A, TNFAIP6, BSG, SLC4A4, GOLM1, PGGHG, EMP3, MT1E, TGFB1, DCXR, GFAP, IFITM2,
RPA3, CD320, PNMA2, PLAAT4, EFHD1, COMP, LGALS2, EVI2A, UBE2S, MRPL12, SIRT3, SAMSN1, TMEM14A, PCK1, CRLF1, CHI3L1, ECI2, PLOD2, SUB1, CALR, CDKN2C, IFITM1, ADAM9, HNMT, LTF,
AKR7A2, CKS2, SRGN, NSMF, PCLAF, GSTM3, GPR88, MMP11, KDELR1, KDM5D, AGT, CXCL13, CXCL14, PKM, BTF3P11, LGALS13, NAT1, BBOX1, HPGDS, IL32, TNFSF10, AKR7A3, DAB2, GALNT6, CNN3,
PIH1D1, RNASE1, ATP6V0E2, BST2, MTA1, MMP7, POLE2, VTCN1, LAPTM4B, LCP1, PSMB3, BAD, RANBP1, NINJ2, MRPS12, LACTB2, ZNF580, GNG10, UBE2M, CAMK1, AKR1C3, P2RY14, LRRC17, SPON1, ALG8,
ENC1, ALOX5AP, SST, RNPS1, IL17RB, RHOBTB3, HMGB3, C1QBP, DAD1, IMPA2, PSTPIP2, CA2, CSRP3, SLC44A4, EXOSC4, PLK1, HOXB2, TCEAL9, SDHAF3, SMARCD3, PTPRD, CNOT3, GRAMD2B, GALNT10, FTH1,
IFITM3, NFKBIE, BTK, S100A4, NME1, LSM1, FTL, THAP12, MXRA7, TAF10, DUSP2, SGCB, MBOAT7, CDC20, SKP1, LEPROT, ALDH1A1, BANF1, LTBP2, UGT2A3, BASP1, PENK, PLAT, COL3A1, GATM,
POLR2L, CCL8, KHDRBS3, GPR37, CHKB, LPAR1, MAP3K8, LAIR2, BIN2, ZEB1, DCK, SERPINA1, COPE, BIRC5, PTMS, SLC1A3, TNFAIP8, PDZK1IP1, ADAMTS5, AK4, TMEM126B, CAMKK2, PHB1, CST3, MKNK1,
NXT2, CLNS1A, GNA11, PITX3, CIDEC, PNPLA2, DIO2, ATP13A3, RRAGA, TTC38, CPA3, ARL2, CD69, COX11, GAMT, KLF13, BATF3, IQGAP2, EMC6, GNB2, SH3GLB2, VASP, GJA1, FASN, SMYD3,
PFN2, ADORA2B, PRMT1, NPR3, GALNT1, STXBP2, PFN1, COL5A1, CNTN1, GBP2, TLCD3A, EIF1AY, CFB, S100A2, EVA1B, TMEM106C, MEX3D, RUVBL1, LYPLA1, TOX, MYL1, DDX3Y, TRIP6, PAFAH1B3, CILP,
RUVBL2, LSM2, LGALS1, TECR, ADAMDEC1, MRPL17, LIMA1, CTSG, KLHDC3, ZWINT, RFK, DENND2B, LOXL2, PLAAT3, ASH2L, ARPP19, NQO1, TSPOAP1, NPC2, NUDT6, NSL1, CLCA1, GTPBP8, TMEM165, PPP1CA

Gene list: CYP3A5
cytochrome P450, family 3, subfamily A, polypeptide 5. This gene encodes a member of the cytochrome P450 superfamily of enzymes. The cytochrome P450 proteins are monooxygenases which catalyze many reactions involved in drug metabolism and synthesis of cholesterol, steroids and other lipids. The encoded protein metabolizes drugs as well as the steroid hormones testosterone and progesterone. This gene is part of a cluster of cytochrome P450 genes on chromosome 7q21.1. Two pseudogenes of this gene have been identified within this cluster on chromosome 7. Expression of this gene is widely variable among populations, and a single nucleotide polymorphism that affects transcript splicing has been associated with susceptibility to hypertensions. Alternative splicing results in multiple transcript variants. [provided by RefSeq, Apr 2014] (NCBI Entrez Gene Database, 1577)
Link: https://ncbi.nlm.nih.gov/gene/1577
